Gene set: CRCGN011_HEPG2_24H:P16
Species: Homo sapiens
Database: Harmonizome dataset Carcinogenome Chemical Perturbation Carcinogenicity Signatures
Description: 4-(4-aminobenzyl)phenylamine 2.52 um perturbation at 24 h in HEPG2 (Carcinogenome)
Set type: small molecule perturbation
Association: gene-small molecule perturbation associations by differential expression of gene following small molecule perturbation
Measurement: gene expression by L1000 assay

Increased expression (64):
NMU CARMIL1 DHX29 NOTCH1 E2F2 STIMATE UBQLN2 CIAO3 INPP4B STAP2 PNKP PPARG NUDT9 RPP38 CASP2 PRKCH GATA3 GPER1 CEBPZ FZD7 CHN1 KLHL9 NOP53 SPRED2 IRX4
DIPK1A TFAP2C SHC1 RPL36A CASP10 CARM1 TESPA1 STMN3 ZNF274 ANO3 PPP2R1A CHEK2 ADAM15 RAB3D HDAC4 LYVE1 TLX2 RPL18A TEF NCLN NFATC4 PRR15L COX6C ITGA9 PHF13
CDKAL1 ASH1L TSHZ2 CDON ADTRP XPO4 CPSF4 WDTC1 PRSS8 PRAMEF26 ITIH5 NDUFS4 ELL CYP27B1

Decreased expression (36):
PCNA, PLK1, TRIB3, CASP7, PCCB, CDKN1B, CCDC86, COG2, EIF5, ADI1, PEG10, TLCD3A, WASHC4, CTNND1, NRIP1, SLC7A5, DNAJC15, PCK2, RFWD3, CDC25B, KRT10, AZGP1, TIMM10, PLSCR4, ITGB1BP1,
DDX42, RASSF1, RAB32, FDXR, TOMM34, SNX24, MS4A1, RFC2, PALB2, P3H4, SNX5
